Gene list: GSE149366 1 V 0 SULCONAZOLE HUMAN
Species: Homo sapiens
Database: Enrichr library RummaGEO DrugPerturbations 2025
Study: GSE149366
Set type: genes differentially expressed after treatment with a drug or compound
Resource: https://rummageo.com/

Up-regulated or higher (1188):
AARS1, ABHD4, ABI1, ABI3, ACBD3, ACHE, ACLY, ACSL1, ACSL3, ACSS2, ACTG1, ACTN1, ADA, ADAMTS14, ADAP1, ADCY4, ADGRG1, ADIPOR1, ADPRM, AGAP3, AGTPBP1, AHNAK, AIFM1, AKAP17A, AKAP8L,
ALAS1, ALDOC, ALKBH7, ALYREF, AMBRA1, ANKHD1, ANKRD10, ANKRD13D, ANO10, ANO9, ANP32B, ANXA11, ANXA2, APH1A, APOBEC4, AQP3, ARAF, ARC, ARF1, ARF4, ARFGAP1, ARFGAP3, ARG2, ARHGAP1, ARHGAP33,
ARHGAP45, ARL4C, ARL6IP1, ARL8A, ARMCX1, ARMCX4, ARPC3, ASAH1, ASAP3, ASPSCR1, ASS1, ATF3, ATF4, ATF7, ATG101, ATG14, ATN1, ATOSB, ATP1A3, ATP1A4, ATP4B, ATP6AP1, ATP6V1B2, ATXN2, ATXN2L,
AURKB, AVPI1, AXIN1, B2M, B4GALT3, BACC1, BAG1, BAG6, BAHD1, BAIAP2, BAK1, BAZ2A, BBC3, BCAS4, BCL11B, BCL2, BCL2L1, BCL6, BEX4, BGN, BHLHE40, BICD2, BIN1, BLMH, BLOC1S3,
BLVRB, BNIP1, BRD1, BRD2, BRD4, BRSK1, BTAF1, BTG1, BTG3, BUB1, BUB3, C12orf57, C15orf61, C1orf174, C1orf198, C1QTNF12, C1QTNF5, C2CD2L, C6orf136, CA5B, CALCOCO2, CALU, CAMK2D, CAMK2N1, CAMKK1,
CAMLG, CAPN3, CASC3, CBFA2T2, CBX4, CCDC107, CCDC174, CCDC28A, CCDC28B, CCDC59, CCDC9, CCNB1IP1, CCND2, CCNG1, CCNG2, CCNI, CCSER2, CD164, CD44, CD46, CD55, CD63, CDADC1, CDC20, CDC25B,
CDC34, CDCA8, CDH15, CDHR1, CDK20, CDK2AP2, CDK5RAP2, CDKN1B, CDKN1C, CDKN2D, CDPF1, CDR2, CEBPB, CEBPG, CELF1, CEP57, CEP70, CEP85, CERS1, CERS2, CFDP1, CGAS, CHCHD3, CHKA, CHMP2B,
CHORDC1, CHST1, CIB1, CIB2, CIC, CILP2, CIRSR, CITED1, CKS1B, CKS2, CLASP1, CLASRP, CLCN6, CLDN12, CLDN4, CLDND2, CLIC1, CLIP2, CLK3, CLN8, CLSTN1, CLSTN3, CMC2, CNBP, CNKSR3,
CNN3, CNNM2, CNTFR, COL8A2, COLEC11, COMMD7, COPB1, COPG1, COPRS, COPS3, COX5A, COX7A2L, CPEB1, CPZ, CRABP2, CREB3L1, CREB3L4, CREBRF, CREM, CRHBP, CRKL, CRY1, CRY2, CSF1, CSGALNACT2,
CSNK1E, CSNK1G2, CSRNP1, CSTB, CTDNEP1, CTNNA1, CTSD, CYB5B, CYBRD1, CYCS, CYP51A1, CYSTM1, CYTH3, DACT3, DAND5, DAPK3, DAXX, DAZAP1, DBF4, DCAF11, DCAF5, DCTN6, DCUN1D3, DDIT3, DDIT4,
DDX24, DDX47, DERL3, DEXI, DHCR24, DHCR7, DHX15, DLGAP3, DLGAP4, DLST, DMRTB1, DNAJB11, DNAJB9, DNAJC1, DNAJC2, DNAJC25, DOK7, DPEP2, DPF1, DRAM2, DSTN, DUSP14, DUSP5, DUSP8, DVL1,
DYRK3, E4F1, ECE1, ECEL1, ECH1, EEF1A1, EEF1A2, EEF1B2, EEF1D, EEF1G, EEIG1, EEPD1, EFNA1, EFNA2, EFNA3, EGFL7, EIF1, EIF1B, EIF2A, EIF2AK3, EIF3F, EIF4A2, EIF5B, ELF4, ELL,
ELOVL5, ELOVL6, ELP2, EML2, EMP3, ENSA, ENTREP3, EPHA2, EPS15L1, ERC2, ERCC5, ERG28, ERN1, ERP29, ESS2, ETF1, ETFA, EXOC4, EXOSC8, FA2H, FABP3, FABP5, FABP7, FADS2, FAF1,
FAM131A, FAM177A1, FAM219A, FASN, FAU, FBXL12, FBXO31, FBXO32, FBXO7, FDFT1, FDPS, FEM1B, FERMT2, FFAR3, FGF21, FGFBP3, FIBCD1, FLII, FLNA, FLOT1, FLVCR1, FN3K, FNBP4, FNIP1, FOSL1,
FOXG1, FOXK2, FOXO3, FRY, FSCN1, FTH1, FTL, FUNDC2, FXR1, FXYD5, FZD5, FZR1, GAB2, GABARAP, GABARAPL1, GABARAPL2, GAD1, GADD45A, GADD45B, GATAD2B, GDF15, GFOD1, GFPT1, GGCT, GGNBP2,
GGT7, GIT1, GJD3, GLIS2, GLUL, GLYAT, GMIP, GMNN, GNA13, GNAI3, GNB2, GNB5, GNL2, GNL3, GOLGA2, GOLGA3, GOLGA4, GOLT1A, GOLT1B, GPC1, GPCPD1, GPR85, GPRC5A, GPX3, GPX4,
GRIN2D, GRK2, GSTO1, GTF2IRD1, GTPBP1, HABP4, HACL2, HADHA, HAP1, HAPSTR1, HAUS4, HBEGF, HBP1, HCN2, HCN3, HDAC5, HDGF, HDGFL2, HDLBP, HEBP1, HECA, HERPUD1, HEXB, HINFP, HINT1,
HJURP, HLA-C, HLA-DMA, HLA-E, HMBOX1, HMGA1, HMGB2, HMGCS1, HMGXB3, HNRNPC, HNRNPF, HNRNPL, HNRNPLL, HOXC10, HPCAL1, HRK, HSD17B12, HSD17B4, HSD17B7, HSF2, HSP90AB1, HSP90B1, ICAM1, ICAM5, IDI1,
IER2, IER5L, IFITM3, IFRD1, IGFBP3, IGHMBP2, IL21R, ILRUN, IMPDH2, ING1, ING3, INPP5J, INSIG1, IQCB1, IQGAP3, IRF2BP2, IRX5, ISCU, ISL2, IST1, ISY1-RAB43, ITGA10, ITGA3, ITGA5, ITGB4,
ITM2C, ITPR3, JAG2, JMJD6, JUND, KAT5, KCMF1, KCNF1, KCTD7, KDELR1, KDELR2, KDELR3, KDM6A, KIF22, KIF2C, KIF3C, KLF11, KLF4, KLF6, KLF9, KLHL11, KLHL15, KLHL21, KLHL40, KMT2B,
KPNA2, KRT10, KRT39, KRT72, KRTAP10-12, KRTCAP2, KSR1, KXD1, LAMB1, LAMP2, LAMTOR5, LAPTM4A, LARP6, LATS2, LDAF1, LDLR, LGALS3, LHX2, LIF, LIN7B, LIPG, LLGL1, LMBR1, LMBRD1, LMNA,
LOC102724428, LONP1, LONRF3, LPIN1, LRRC42, LSM3, MAD2L2, MAFF, MAFG, MAFK, MAGEA12, MANBA, MAP1LC3A, MAP1LC3B, MAP2K7, MAP4, MAPK3, MAPKAPK2, MAPKBP1, MARK4, MASTL, MAZ, MBOAT7, MDK, MED15,
MED26, MED8, MEF2D, MEGF11, MERTK, METRNL, MEX3B, MEX3D, MFAP4, MGAT4B, MIA3, MICB, MICU1, MID1IP1, MIDEAS, MIIP, MKNK2, MKRN1, MMP14, MMS19, MNT, MOB2, MORF4L2, MPC1, MPP3,
MPST, MPV17L2, MRGBP, MRPL44, MRPS30, MRPS5, MSANTD3, MSANTD3-TMEFF1, MSL1, MSL2, MSMO1, MT2A, MTMR3, MTSS2, MUSK, MVD, MVK, MVP, MXD1, MXI1, MYH9, MYO5B, N4BP2L1, NAB2, NACA,
NAMPT, NAT16, NAT8, NBAS, NCK1, NCKIPSD, NDE1, NDEL1, NDUFS7, NECTIN2, NEDD4L, NEK2, NELFA, NFE2L1, NFIL3, NFKBIB, NFKBIL1, NHERF1, NHERF2, NID1, NIPAL4, NKTR, NKX2-4, NMRK2, NOAZFP,
NOB1, NOP53, NOTCH2NLR, NOVA2, NPAS2, NPC1, NPC2, NR1D1, NR4A1, NR4A3, NRBP1, NRDC, NRTN, NSDHL, NT5DC3, NTAN1, NTAQ1, NTMT1, NUCB2, NUMBL, ODF2, OGA, OPTN, OR10AC1, OR2T3,
OR4E2, OR7D2, OR9A4, OSER1, OTUD1, OTULINL, P4HA2, PABPC4, PAK4, PAM16, PANK3, PATJ, PATL1, PAX6, PBX2, PCBP1, PCBP2, PCDH1, PCDHA9, PCGF1, PCYT2, PDLIM4, PDP2, PDXDC1, PEA15,
PECAM1, PELI1, PER1, PFDN2, PFKFB2, PFKFB3, PFKM, PGM3, PGP, PHC1, PHF13, PHF21B, PHF3, PHGDH, PHLDA2, PHYHIP, PI4K2A, PIK3IP1, PIM2, PIM3, PIR, PITHD1, PITPNM1, PITPNM2, PLA2G15,
PLA2G3, PLAAT3, PLAC9, PLEKHA7, PLEKHB2, PLEKHG3, PLEKHM2, PLEKHO2, PLIN4, PLK2, PLK3, PLK5, PLP2, PLPP5, PLS3, PLSCR4, PLXDC1, PLXNA1, PLXND1, PMF1-BGLAP, PMM1, PNPLA3, PNRC1, POFUT2, POLDIP3,
POLGARF, POLR1D, POLR2C, POLR3D, POLRMT, POP7, POPDC3, PPARD, PPFIA1, PPFIA3, PPIA, PPIF, PPM1A, PPP1R14C, PPP1R15A, PPP1R15B, PPP1R18, PPP1R37, PPP3CC, PQBP1, PRAMEF2, PRDX5, PRELID3A, PRKAB2, PRKRA,
PROS1, PRP4K, PRPF3, PRPF38B, PRPF39, PRR5L, PRXL2B, PSMC4, PSMC6, PSMD8, PTBP1, PTGES, PTGES2, PTHLH, PTMA, PTPN23, PTS, PTTG1, PWWP2B, PXK, PXMP2, PYGB, QPCTL, R3HDM4, RAB33A,
RAB33B, RAB3A, RAB3GAP1, RAB3IL1, RAB40C, RAB5A, RAB5B, RAB7A, RABGGTB, RACGAP1, RAD23A, RAI1, RALGDS, RANBP10, RANBP9, RASA4, RASA4B, RASSF1, RBM15, RBM17, RBM25, RBM33, RBM39, RBM44, RBPMS,
RC3H1, RCN3, RCOR3, RDH11, RDH16, RELB, RELT, RETREG1, RFTN1, RGS10, RGS3, RHEB, RILPL1, RIN1, RINT1, RIOK3, RIPK2, RIPOR1, RLIM, RMC1, RNASE1, RNASEK, RND2, RNF10, RNF11,
RNF167, RNF168, RNF169, RNF181, RNF5, RNF7, RPL11, RPL12, RPL13A, RPL14, RPL15, RPL17-C18orf32, RPL21, RPL22, RPL22L1, RPL23A, RPL26, RPL27A, RPL34, RPL35A, RPL36, RPL39, RPL4, RPL7, RPL7A,
RPLP0, RPLP1, RPLP2, RPN1, RPS12, RPS13, RPS17, RPS18, RPS24, RPS25, RPS26, RPS27, RPS27A, RPS3, RPS3A, RPS4X, RPS5, RPS6, RPS8, RPSA, RRAGD, RRP12, RSL24D1, RSPH10B, RSRC2,
RSRP1, RTN4, RTN4R, RTRAF, RUMY3, RUMY4, RUSC2, RWDD1, RYBP, SAE1, SAFB2, SAMD4A, SAP30, SAP30BP, SARAF, SARNP, SARS1, SBDS, SBNO2, SC5D, SCAMP3, SCD, SCFD1, SCML1, SCN8A,
SCYL1, SDCBP, SDCBP2, SEC11A, SEC13, SEC24A, SEC24B, SEC24D, SEC31A, SELENOK, SELENOS, SEMA4C, SEMA7A, SERINC1, SERINC2, SERP1, SERPINA3, SERPINB2, SERPINE1, SERPINE2, SERTAD1, SERTAD2, SERTAD3, SF3A1, SF3B1,
SFTPA2, SH2B3, SH3BP5, SH3D19, SH3GL1, SH3PXD2A, SHB, SHC1, SHISA9, SHISAL2A, SIAH1, SIAH2, SIX2, SLC12A4, SLC15A4, SLC17A7, SLC20A1, SLC25A1, SLC25A25, SLC25A3, SLC25A30, SLC26A6, SLC27A1, SLC29A2, SLC2A3,
SLC30A1, SLC35A2, SLC39A7, SLC44A4, SLC4A8, SLC66A2, SLC67A1, SLC9A7, SMAD2, SMIM29, SMIM7, SMOX, SND1, SNRPA1, SNTA1, SOAT2, SOD2, SPACDR, SPAG5, SPAG7, SPATC1L, SPON2, SPRING1, SPSB3, SPTBN4,
SQLE, SQSTM1, SREBF1, SRF, SRPRA, SRPX, SRRM1, SRSF11, SRSF4, SS18L2, SSR3, ST3GAL4, STARD4, STAT5A, STK11, STK17A, STOM, STT3A, STX1A, STX3, STXBP1, SUMO2, SUMO4, SUN1, SUPT5H,
SV2A, SYF2, SYNE3, SYNGAP1, SYNGR3, SYPL1, SYT12, TAC4, TAF1D, TAGLN2, TAX1BP1, TBC1D10A, TBC1D10B, TBC1D17, TBC1D8, TBKBP1, TBX2, TCEA1, TCERG1, TCF24, TEAD3, TEAD4, TERF2IP, TESK2, TF,
TFE3, TFEB, TFRC, THRA, TIAL1, TICRR, TIMM10B, TIMM17A, TIMP2, TKT, TMBIM1, TMCC2, TMED3, TMED4, TMED9, TMEM11, TMEM120A, TMEM126A, TMEM135, TMEM167B, TMEM183A, TMEM214, TMEM231, TMEM38B, TMEM39A,
TMEM51, TMEM54, TMEM97, TMSB4X, TMUB1, TNFAIP2, TNFRSF10B, TNFRSF10C, TNFRSF12A, TNNC1, TOM1, TOMM5, TPM4, TPPP, TPT1, TRIM11, TRIM63, TRIP10, TRIP6, TRMT112, TRPC4AP, TRPM4, TSC22D2, TSC22D3, TTC17,
TTC7B, TTC9C, TUBB2A, TUBB2B, TUBB3, TUBB4A, TUFT1, TULP3, TXN2, TXNDC16, TXNIP, TXNL1, TYRO3, U2AF1, UAP1, UAP1L1, UBALD2, UBAP1, UBAP2L, UBC, UBE2C, UBE2D3, UBE2E2, UBE2R2, UBE2S,
UBL4A, UBQLN1, UBTD1, UBXN6, UCP2, UGT2B15, UHRF2, UIMC1, UNC13A, UPP1, UQCRH, USF2, USP15, USP3, USP36, USP39, USP48, UVRAG, VASH2, VASN, VAT1, VCPKMT, VDAC2, VGF, VIM,
VPS37D, VSTM4, VTA1, WASF2, WASF3, WASL, WBP2, WDFY1, WDR62, WDR74, WDSUB1, WIPI1, WTAP, XAB2, YBX3, YIF1B, YIPF2, YJU2, YKT6, YOD1, YPEL2, YPEL5, YWHAZ, YY1AP1, ZBTB10,
ZBTB43, ZBTB5, ZC3H15, ZC3H3, ZCCHC8, ZDHHC22, ZDHHC9, ZFAND5, ZFAND6, ZFP28, ZFP36, ZFP36L1, ZFPL1, ZFPM1, ZFYVE1, ZFYVE21, ZMYM5, ZNF121, ZNF133, ZNF184, ZNF277, ZNF335, ZNF394, ZNF460, ZNF513,
ZNF579, ZNF581, ZNF586, ZNF592, ZNF593, ZNF622, ZNF735, ZNF787, ZNF841, ZNRD2, ZPR1, ZRSR2, ZYX

Down-regulated or lower (388):
GAS7, THAP2, HPS6, NLGN3, PPP3CA, RHNO1, COBL, DOLK, ELAC1, ST3GAL2, RNF150, PSKH1, GTF2H3, GPR155, PHF6, RNF175, ITGA2, GEMIN6, ANKRD11, KBTBD11, RBM12B, ITPA, THOP1, TMEM229B, DNAL1,
MTNAP1, DERPC, TOP2B, SYNJ2BP, MAGEF1, ZFP90, DYNLL1, LHFPL6, RRP7A, RNF144A, MFAP3L, ZNF287, KAT2B, SNX19, TECPR2, SLC38A7, CCDC71, NEMP2, DISP1, TYSND1, TSLIG1, IFT80, CSTF2T, NAA40, CALCRL,
ZNF382, LGMN, C2orf68, ZNF429, ARHGAP31, CCDC51, JRK, ZNF181, NDRG3, FBF1, PLXNA2, GTF3C2, UXT, PDE7B, SEMA6A, ZMYM4, RCAN2, CDC42SE1, SNTB1, GEN1, MEST, THBS1, FTSJ3, TMEM165, LYRM7,
AKAP7, PFAS, ARV1, NLRX1, SENP8, PYCR3, ZNF512B, PUS7L, TMEM140, HDAC9, MRTFB, DSEL, ZNF512, ZNF319, GTF2I, ELMO1, BIVM, BEND3, PHLDB1, MSI2, ITIH6, TIGD2, TFDP1, PAQR8, EHD3,
MDFI, TMEM129, ACSS1, WNT5A, KCNH8, HOMEZ, COA5, GPR37L1, MBNL3, RBMS3, CNDP2, MMP15, MAGI2, SMARCAD1, NCOA5, ITGA4, RTN4IP1, RFT1, ACY1, MXD4, EFS, RECQL5, ZNF623, PUDP, MARVELD1,
ITPRIPL2, POGLUT1, DENND4A, PLEKHH1, CEBPZOS, BIVM-ERCC5, SMOC1, ZNF605, RFTN2, DCC, RIMKLA, SLC12A6, ZNF174, ATOH8, MTR, MAP10, ZNF37A, FAM216A, ASPH, MMS22L, NFS1, ZNF169, DUSP6, C3orf70, IFT81,
LUZP2, GATB, FLRT2, WRNIP1, ZNF480, PTPN13, LIG4, TEX261, CSPG5, BBS10, ZNF81, ABAT, SCYL3, ST8SIA1, MECR, ZNF696, GLTP, FPGT, LDLRAD4, ZNF320, RPTOR, CRTAC1, GALNT3, LYRM2, CDC42EP3,
CTDSP1, MFSD1, MTRES1, SNX1, MRPS18A, PCMTD2, DHTKD1, UNC5C, OGFOD3, GUCY1A2, MLIP, SCD5, GANC, SLC25A23, RCC2, SLC26A2, NTSR1, HIRIP3, WSCD1, AGL, ABCD1, PPP6R3, CCDC18, MBTD1, SFPQ,
FAM111B, PITPNA, CYB5D2, TMEM203, OSGEPL1, LANCL2, MBLAC2, PTGFRN, ZFP41, CNTN1, OPHN1, GATD3, TMEM250, NCDN, CSTF3, ZFP62, MCCC2, C11orf71, B3GAT1, RBBP6, DNAJB12, TPGS2, TRMT2B, ERBB3, ACP2,
ZNF180, TASOR, GPALPP1, SVIL, ZCCHC17, ATP7A, SLC25A10, FERMT1, BMP6, SEC14L2, SLC35B2, GATD1, NALF2, ZNF804A, PDE3B, RFX5, C2orf72, ZNF543, SLC38A10, MEF2C, PNPO, HAPLN1, CEP41, ZNF354C, APH1B,
AFAP1L2, SORT1, SUFU, CYP26B1, TTC31, INTS5, GRIK3, IPO9, CYB5R5, TRAM2, MRO, MSRB3, DNAAF10, SGK3, HGSNAT, PPP1R10, GPAA1, ZNF302, RPP14, BCDIN3D, ZNF300, MOCS3, ZNF619, GNG2, CHL1,
SLC35E3, METAP2, DNM3, DCLRE1B, ERI2, ATRIP, TSTD1, PPP2R2B, KLHDC8A, DCX, ZNF655, PDGFRA, NREP, VHL, ENC1, ZSCAN25, KBTBD7, SLC9A3, SLC35F5, ZCCHC24, SAMHD1, SLC35A4, CTR9, DGCR2, ZNF776,
MGLL, DIPK1C, HNRNPA2B1, H6PD, DIDO1, KAT14, RBM15B, ATP10B, ALG10B, ZNF436, ARMC7, TRIOBP, KRCC1, SLC35B4, GTF2H5, PHYH, FUS, EDNRB, ZNF629, FANCD2, HNRNPM, CDKN2B, ZNF107, DNAJC11, MEX3A,
TBC1D16, MEGF10, PIGM, ATP1A2, HGH1, ATG7, ZKSCAN2, CENPS-CORT, SLC35B3, CPT2, FKBP7, LNP1, INSL6, MCCC1, ATP6V0E2, ZSCAN29, GRIA4, SHMT1, CHST14, PSPH, C14orf132, PPFIBP1, MAP3K5, CYREN, NETO2,
TMEM67, HSPA12A, GPR12, PIGW, RCOR2, EID1, CACNG4, TMOD2, SLC2A10, ANKS1A, LGR5, MCM4, PPM1F, ZNF778, ASF1B, FUT8, OAZ2, EID2, LEPROT, EIF4EBP2, GXYLT2, AP4E1, SHC3, CBX5, GPR37,
GON7, PNMA8A, UBE3B, BRCC3, ALCAM, TMEM164, CAMKK2, TUBGCP5, KIDINS220, ANO5, ZNF660, THTPA, LGI2
